Organism: Homo sapiens
Source: Harmonizome dataset LINCS L1000 CMAP CRISPR Knockout Consensus Signatures
Set type: gene perturbation
Association: gene-gene associations by differential expression of gene A following perturbation of gene B
Measurement: gene expression by L1000 assay

Increased expression (250):
DNAJA3 TMEM45A HAL GAB2 F13A1 TFAP2C EIF5 DCLK1 CALML5 GULP1 SRSF1 PCSK6 HSPB8 VPS72 TXLNA CD55 CST6 SHTN1 ANO1 DEFB1 DAPK1 HSPA6 AMOTL2 CP CX3CR1
S100A2 MRPS28 SERPINB2 CANX KLF6 SERPINA5 BHMT2 IL13RA2 TRAM1 CFH TMEM230 CEBPA EZR ID2 CRCT1 HOXB6 TENT5A GCH1 CAV1 CD93 PNN REEP1 MCL1 HMGCS1 TCF12
CPB1 ALB TWIST1 MMP2 FGFR1 MRPS30 ESR1 HSPA1A DDX21 XPO7 ERBB3 CD99 MIR22HG MSX1 MAGEA4 UBE2E3 STK39 KHDRBS3 DICER1 MAP3K7CL SERPINB9 RNF34 CYB5R2 RHOA ZNF207
RIN2 DKK2 MAGEA1 GRP PTPN13 ADGRG2 ACTB DNAJA1 CADM1 COPA MYO1B PTER NEK7 SPP1 RPL10 EGLN3 DSG1 NIT1 MNAT1 PSMA3 ORMDL2 KRT17 ADIPOQ HMGN3 ACTR10
AK2 CAVIN3 CXCL10 LYST CCT5 MCM2 SOX11 NVL CNPY3 SERPINB7 HOXC6 TMSB15A SNRPB KRT1 CAV2 MARCHF7 APEX1 RETREG1 RGS5 GLRX RBM5 MAN2A1 LAIR1 CTSV TAF9B
SLC38A2 ZNF750 CA2 KRT23 RBMS1 STC2 KLK5 HOMER2 ITSN2 REEP5 PAPOLA CTSC SPRR2B GPR37 SPRR1B EMP1 RPS6KA3 VPS4B KLK7 USP15 MNDA TRIB3 HACD3 ACKR3 PAFAH1B1
ANXA5 TMPRSS4 GOLPH3 TGFBI SSPN MAFB ENPP2 WFDC2 GTF2H2B CYB5A BST2 RAB38 MAGEA12 FGA PON1 ADIPOR2 BTBD3 BMAL2 MYC UBR4 TASOR2 MARK1 ELOVL4 NARS2 ADAMTSL3
SLC39A6 LIMS1 MS4A6A PIGP FASTKD1 OAZ1 IFI44L PON3 LUM EPHX3 CD34 AHNAK2 ECHDC1 AMDHD2 MECOM LEPROTL1 ARHGAP12 CDCA4 RAB5IF PDZD2 CRIP1 HPD COMMD10 CCN3 RAB1A
TNS3 TNFRSF10B AP1S2 RBPMS FZD6 GRHPR CYP2C8 ADH1B ESYT1 THBS2 SRSF5 ANOS1 ZBTB35 WDR26 CNPY2 BEX1 NR0B1 CRYZ BCHE SYNE3 CPS1 SERPINB3 KPNB1 SRSF6 PXDN
PALMD PTGER3 F9 CALCA CD164 WDR7 NRN1 POLR3K RXYLT1 PPL MBL2 MTX2 SPRR1A STIP1 COL11A1 ENSA MAB21L1 FNBP1 PBK SERPINB4 KMT5B PEG10 CCNC SCEL ETS2

Decreased expression (249):
CYP1B1, TIMM22, OLFM4, TMEM158, BAMBI, LTF, APOD, MMP12, HS2ST1, CTSD, SNCA, LXN, AOC1, HTRA1, LCN2, CA12, DPEP1, FGFR3, HEPH, BASP1, MMP9, CD38, CAPG, KRT20, SPINT2,
FTH1, METRN, RARRES1, TSPO, XYLT1, IL2RG, CSGALNACT1, ZBTB18, CST7, PTPRD, GPNMB, HMGCS2, BAX, IGFBP4, CPA3, PRG2, PTK2B, BTK, BMP4, CHST2, SRPX, GALC, NEBL, CRYM, CD9,
SLC44A4, KRT19, TARP, KCNJ16, RUBCNL, PIP5K1B, SERPINE2, FAM107A, CD177, VOPP1, CDH17, CD3D, DIPK1A, GPX2, NBL1, PITX3, ABCC4, PLAAT4, DEFA5, TRAPPC6A, ADAMDEC1, NTS, EFNB2, PRKCA, NOTCH1,
GATAD2A, CCDC47, GPM6A, IL7R, RNF43, PDE8B, MUC2, NME4, SCPEP1, GMNN, LEFTY1, NRCAM, PRUNE2, MAOA, HCRT, TNFRSF17, PCP4, CCL5, CYTIP, TFF1, SPRED2, CEACAM8, MSMB, IGLL1, DGKZ,
ACSL5, ATP8A1, VIL1, DEFA4, GALNT10, IDH2, ADAM9, GALNS, PCSK1N, TST, ZBTB16, PARM1, HNRNPA0, SFRP4, TMPRSS2, SOSTDC1, TBC1D31, GGT1, PITPNC1, BCL2A1, GTPBP1, CAMP, PIK3CA, SLC4A4, CALB1,
ARL4C, FCGBP, PPP1R16B, ZNF580, DEFA6, S100P, HIRA, ARHGAP6, CLDN8, P2RX5, NOX1, ARPP19, CNR1, POU2AF1, MMP7, GPA33, GSDME, SRGN, SELENBP1, HMGA1, TPSAB1, ALCAM, DAXX, SCD, CHI3L1,
G6PD, ZFP36L2, PCDH9, PGAP3, PIGR, ARHGEF9, CLIP2, FGFR4, SAT1, SPRY2, SMURF2, PLA2G7, KLRB1, HERPUD1, VAV3, TRIB2, NEO1, MED22, MARCKSL1, NR2F1, CPSF4, IKBKE, FXYD2, UBE2L6, ACSM3,
COCH, C1orf54, PTPRK, DHRS11, SLC15A2, ITGB4, VIPR1, RAI14, COBL, RCAN1, HBZ, REG3A, NUDT9, NID2, JCHAIN, PDE9A, LGALS3, CLDN3, SATB2, FABP1, PRR5, CXCL1, CORO1A, ZNF329, FAM171A1,
EAF2, CRISP3, SPINK4, CRYBG1, CALML4, SPOP, IGFBP5, CLC, RRAGD, PADI2, GNAL, KIAA0513, CXCL12, AREG, LRP4, WFDC1, ACE2, TAF15, FASN, GNA11, CXCL3, SMTN, BPI, POSTN, MAP3K5,
NPM3, DNAJC7, CTSW, CD48, ARHGAP22, HSD11B2, ACP5, ITGA8, GPD1L, SF3A2, GMPR, STAT4, PHACTR1, LAMB1, IQSEC1, FLOT2, SPOCK2, CCND2, SLAMF7, HBQ1, CCRL2, GRB7, TLK2, CUTA

Set: CCL19
chemokine (C-C motif) ligand 19. This antimicrobial gene is one of several CC cytokine genes clustered on the p-arm of chromosome 9. Cytokines are a family of secreted proteins involved in immunoregulatory and inflammatory processes. The CC cytokines are proteins characterized by two adjacent cysteines. The cytokine encoded by this gene may play a role in normal lymphocyte recirculation and homing. It also plays an important role in trafficking of T cells in thymus, and in T cell and B cell migration to secondary lymphoid organs. It specifically binds to chemokine receptor CCR7. [provided by RefSeq, Sep 2014] (NCBI Entrez Gene Database, 6363)
Link: https://ncbi.nlm.nih.gov/gene/6363
